# LJP007 MCF7 24H-CGP-60474-0.04

Organism: Homo sapiens
Source: Enrichr library LINCS L1000 Chem Pert
Set type: genes differentially expressed after treatment with a drug or compound
Resource: https://clue.io/

Up-regulated or higher (144):
ADCY7, ADD3, ADH1B, ADK, AGPAT1, AHCYL1, ALDH2, ALDH5A1, ALDOA, ANXA1, ANXA11, ASMTL, ASPN, ATF3, ATP10B, ATP2C1, ATP5F1D, ATP6AP1, BAG1, BAG6, CAMP, CAV1, CAV2, CCN2, CD302,
CD47, CD55, CD81, CKB, COL11A1, COL1A1, COL5A2, CPM, CXCL8, CYBRD1, CYP4B1, DBN1, DCTD, DCXR, DDAH1, DNPH1, DUSP1, DUSP10, EIF4G3, EIF5A, EMP1, ENSA, ESR2, EXPH5, FADS1,
FAM149A, FAM50A, FOLR1, FOSB, GAA, GALNT12, GAMT, GDE1, GNG10, GNS, GPM6A, GPNMB, GPX1, GRIA2, GSTP1, HCAR3, HDAC6, HEG1, HIP1, HLA-DQA1, HMGA1, HOMER2, HSD17B11, IFITM1, IFITM2,
IFITM3, ISG15, ISYNA1, ITGB5, JUND, LAMP3, LAPTM4B, LCN2, LRBA, LYN, MAOA, MDFIC, ME1, MEIS2, METRN, MFAP5, MMP11, MRPL23, MSN, MSX1, MT1M, NLRP2, NMU, NQO2, NUCB1,
OLFM4, P4HTM, PDK4, PFKM, PHLDA2, PLAU, PLS3, POLR2E, POLR2L, PPP1R1A, PRAME, PRKAR2B, PSMB9, PSPH, PTGS1, PTP4A1, PTPRG, QDPR, RAB31, RAMP1, RGCC, RUBCNL, SCARB1, SEL1L3, SERPINB1,
SERPING1, SMYD3, SNX10, SORD, SPARC, STC1, SYBU, TAF10, TFPI2, TGFBI, TM7SF2, TMEM158, TPM2, TSPAN4, UCHL1, UCKL1, UQCR11, VCL, ZMYM2

Down-regulated or lower (189):
JMJD6, CD200, KLK5, USP7, ZHX2, PALB2, FN1, IST1, SORL1, BAMBI, MGP, TIMM9, LIPT1, CSTF1, MSANTD2, C7, SNX5, HSPA6, DMTF1, MARCKS, PCNA, SRSF5, KRT14, NCOA3, HSD17B2,
RIOX1, UBE2C, NR1H2, MTERF3, DNTTIP2, CDC123, GINS1, ZNF185, EIF5, EAPP, ARID4B, KEAP1, BAG3, CDKN1B, NUP62, RANBP6, EED, SUV39H1, RAE1, NR2F2, NDC80, GCH1, IMP3, PTRH2, ABCF3,
ZNF432, SEC24B, PIGC, PTPRN2, SPDEF, CX3CR1, PRP4K, KIN, DKK1, TUBB2A, TXLNA, OPN3, ADGRG2, SNRPB2, KLK6, RPL36AL, SOX9, DNAJB1, USP21, POLG2, XBP1, ADNP, RFC4, NEAT1, TUBD1,
RPP38, WTAP, TBL1XR1, AURKA, SLC38A2, RBM34, BOLA1, TLE4, HSPA8, KDM5B, RNPS1, PHF20, TASOR2, HILPDA, CREBBP, CCNG2, GLOD4, LAMTOR3, RYBP, ZBED5, CENPA, SCRG1, TUBA4A, ACKR3, SMG8,
NET1, ZFP36L2, MED17, CDK7, KRT23, KRT7, GEMIN4, BAG5, MED21, TBP, CHORDC1, FERMT1, TRIM29, CCNF, TSKU, UCK2, JADE2, PARP2, SLC38A1, DBF4, NGDN, KHDC4, IGL, PNN, PATZ1,
ISG20L2, BCL2A1, VCPKMT, NOL11, IGF1R, JCHAIN, HSPA1A, CALML3, DHRS2, CANT1, CCNA2, DDIT4, GSPT2, METTL18, CEBPA, CEBPZ, SOX4, AKR1C2, EPHA3, PACSIN3, PLK1, CDCA4, NRIP1, ASF1A, NOP56,
TPBG, IGFBP5, NXT1, PKN2, RRS1, SERPINB5, BLCAP, TACSTD2, CDK1, IGFBP4, RLF, MATN2, TSPYL5, CDC42EP3, B3GNT1, YWHAE, AKR1C3, NXF1, MREG, TNS3, MAT2A, SFN, TOB1, ZFC3H1, MCM10,
TNPO1, GABPB1, NKX3-1, NR2F6, S100P, ATP1B1, ELF5, ATMIN, DLK1, AKR1B10, CGRRF1, RNMT, DICER1, POLE2
